Gene set: CPC004 VCAP 24H-xe 991 dihydrochloride-10.0
Species: Homo sapiens
Database: Enrichr library LINCS L1000 Chem Pert
Set type: genes differentially expressed after treatment with a drug or compound
Resource: https://clue.io/

Up-regulated or higher (6):
- CRY2 (cryptochrome circadian regulator 2)
- NRG1 (neuregulin 1)
- CIZ1 (CDKN1A interacting zinc finger protein 1)
- CLTA (clathrin light chain A)
- H2BC8 (H2B clustered histone 8)
- RERGL (RERG like)

Down-regulated or lower (13):
ANGPT2, CMPK1, EHD1, GNAI2, NPEPL1, PIN1, PKLR, PTMA, RAB31, REEP4, TARBP1, WNT7A, WSB2
